Organism: Homo sapiens
Source: Enrichr library MCF7 Perturbations from GEO
Set type: genes differentially expressed in MCF7 cells after a perturbation
Resource: http://www.ncbi.nlm.nih.gov/geo/

Up-regulated or higher (143):
- IGFL2 (IGF like family member 2)
- TMEM9 (transmembrane protein 9)
- APOF (apolipoprotein F)
- CAMK4 (calcium/calmodulin dependent protein kinase IV)
- MBOAT1 (membrane bound glycerophospholipid O-acyltransferase 1)
- DNAAF2 (dynein axonemal assembly factor 2)
- DEFB123 (defensin beta 123)
- CDH13 (cadherin 13)
- SAAL1 (serum amyloid A like 1)
- DANCR (differentiation antagonizing non-protein coding RNA)
- APOL1 (apolipoprotein L1)
- ALOX12B (arachidonate 12-lipoxygenase, 12R type)
- CERCAM (cerebral endothelial cell adhesion molecule)
- ZFR2 (zinc finger RNA binding protein 2)
- LYZL4 (lysozyme like 4)
- CCL20 (C-C motif chemokine ligand 20)
- KLF17P1 (KLF17 pseudogene 1)
- CDC45 (cell division cycle 45)
- SPNS1 (SPNS lysolipid transporter 1, lysophospholipid)
- ANO6 (anoctamin 6)
- YARS2 (tyrosyl-tRNA synthetase 2)
- LOC100288798
- ZNF563 (zinc finger protein 563)
- SDC2 (syndecan 2)
- TMEM216 (transmembrane protein 216)
- RTN4RL1 (reticulon 4 receptor like 1)
- BMP5 (bone morphogenetic protein 5)
- AGRP (agouti related neuropeptide)
- SCN3B (sodium voltage-gated channel beta subunit 3)
- BTBD17 (BTB domain containing 17)
- C3 (complement C3)
- LINC02076 (long independently transcribed non-coding RNA 2076)
- NTRK2 (neurotrophic receptor tyrosine kinase 2)
- NPIPB5 (nuclear pore complex interacting protein family member B5)
- TDRD5 (tudor domain containing 5)
- PCP2 (Purkinje cell protein 2)
- POLR2F (RNA polymerase II, I and III subunit F)
- METTL2B (methyltransferase 2B, tRNA N3-cytidine)
- GDAP1L1 (ganglioside induced differentiation associated protein 1 like 1)
- H2AC16 (H2A clustered histone 16)
- CDH23 (cadherin related 23)
- BAIAP3 (BAI1 associated protein 3)
- RAMAC (RNA guanine-7 methyltransferase activating subunit)
- CEND1 (cell cycle exit and neuronal differentiation 1)
- DOCK6 (dedicator of cytokinesis 6)
- ASB4 (ankyrin repeat and SOCS box containing 4)
- OVGP1 (oviductal glycoprotein 1)
- FAM220A (family with sequence similarity 220 member A)
- TMEM61 (transmembrane protein 61)
- SLC44A1 (solute carrier family 44 member 1)
- SYBU (syntabulin)
- RPL36 (ribosomal protein L36)
- MFSD1 (major facilitator superfamily domain containing 1)
- LOC100506816
- CSAG3 (CSAG family member 3)
- PRDM7 (PR/SET domain 7)
- MRPS15 (mitochondrial ribosomal protein S15)
- VIPR1 (vasoactive intestinal peptide receptor 1)
- SCNN1G (sodium channel epithelial 1 subunit gamma)
- TPM2 (tropomyosin 2)
- TTF1 (transcription termination factor 1)
- PLAU (plasminogen activator, urokinase)
- LOC100506130
- RAB6B (RAB6B, member RAS oncogene family)
- COLGALT2 (collagen beta(1-O)galactosyltransferase 2)
- EBPL (EBP like)
- LOC100506767
- FAM167B (family with sequence similarity 167 member B)
- ZNF468 (zinc finger protein 468)
- BATF (basic leucine zipper ATF-like transcription factor)
- YIPF1 (Yip1 domain family member 1)
- ATOX1 (antioxidant 1 copper chaperone)
- SYNE3 (spectrin repeat containing nuclear envelope family member 3)
- PPP3CA-DT (PPP3CA divergent transcript)
- MYB (MYB proto-oncogene, transcription factor)
- KHDRBS3 (KH RNA binding domain containing, signal transduction associated 3)
- LOC100289098
- UBQLN1 (ubiquilin 1)
- CHCHD7 (coiled-coil-helix-coiled-coil-helix domain containing 7)
- RABL3 (RAB, member of RAS oncogene family like 3)
- FAM151A (family with sequence similarity 151 member A)
- SNAP91 (synaptosome associated protein 91)
- ZNF646 (zinc finger protein 646)
- SDC1 (syndecan 1)
- TFF1 (trefoil factor 1)
- EIF2D (eukaryotic translation initiation factor 2D)
- C2CD5 (C2 calcium dependent domain containing 5)
- ACO2 (aconitase 2)
- SLC5A2 (solute carrier family 5 member 2)
- DECR2 (2,4-dienoyl-CoA reductase 2)
- NAIP (NLR family apoptosis inhibitory protein)
- PTS (6-pyruvoyltetrahydropterin synthase)
- ASPSCR1 (ASPSCR1 tether for SLC2A4, UBX domain containing)
- RHOBTB1 (Rho related BTB domain containing 1)
- HLF (HLF transcription factor, PAR bZIP family member)
- CNFN (cornifelin)
- SAMD1 (sterile alpha motif domain containing 1)
- STAM-DT (STAM divergent transcript)
- LOC100505937
- ZDHHC13 (zDHHC palmitoyltransferase 13)
- FABP3P2 (fatty acid binding protein 3 pseudogene 2)
- RIT1 (Ras like without CAAX 1)
- BMP7 (bone morphogenetic protein 7)
- CT62 (cancer/testis associated 62)
- SLC37A3 (solute carrier family 37 member 3)
- SLC39A10 (solute carrier family 39 member 10)
- PRSS1 (serine protease 1)
- CCNF (cyclin F)
- BCLAF1 (BCL2 associated transcription factor 1)
- HDAC10 (histone deacetylase 10)
- IP6K3 (inositol hexakisphosphate kinase 3)
- GPALPP1 (GPALPP motifs containing 1)
- LDHAL6B (lactate dehydrogenase A like 6B)
- DUSP4 (dual specificity phosphatase 4)
- NUDT3 (nudix hydrolase 3)
- OCM2 (oncomodulin 2)
- SELPLG (selectin P ligand)
- TSSC4 (tumor suppressing subtransferable candidate 4)
- POM121L10P (POM121 transmembrane nucleoporin like 10, pseudogene)
- SYT6 (synaptotagmin 6)
- RGS7BP (regulator of G protein signaling 7 binding protein)
- ALDH7A1 (aldehyde dehydrogenase 7 family member A1)
- NUDT18 (nudix hydrolase 18)
- TTC1 (tetratricopeptide repeat domain 1)
- IQCH-AS1 (IQCH antisense RNA 1)
- TMSB15A (thymosin beta 15A)
- LOC79160
- OAS2 (2'-5'-oligoadenylate synthetase 2)
- SLC4A7 (solute carrier family 4 member 7)
- PKMYT1 (protein kinase, membrane associated tyrosine/threonine 1)
- PRSS50 (serine protease 50)
- COQ10A (coenzyme Q10A)
- IFNA8 (interferon alpha 8)
- CAPN12 (calpain 12)
- FXYD6 (FXYD domain containing ion transport regulator 6)
- CLEC4A (C-type lectin domain family 4 member A)
- ZDHHC12 (zDHHC palmitoyltransferase 12)
- NAT1 (N-acetyltransferase 1)
- OXR1 (oxidation resistance 1)
- N4BP2L2-IT2 (N4BPL2 intronic transcript 2)
- RBMX2 (RNA binding motif protein X-linked 2)
- AKR1C3 (aldo-keto reductase family 1 member C3)
- NPHP1 (nephrocystin 1)

Down-regulated or lower (457):
A1BG-AS1, AACS, ABHD5, ACD, ACHE, ACTL6B, ACTRT2, ADCK1, AGTR1, AKR1C4, AKR1C6P, ANKRD29, ANXA2P1, ANXA8, AP1S1, APAF1, APCDD1L, APOBEC1, APOL5, ASF1B, ATF5, ATG4B, ATIC, ATP13A4-AS1, ATP1B2,
ATP7A, ATPAF2, ATRN, AZGP1P1, B3GAT1-DT, BANP, BATF3, BCL3, BEST2, BFSP2, BLOC1S3, BORA, BORCS7, BPHL, BTG2-DT, C10orf71, C14ORF181, C17orf78, C3orf36, C6orf47, C9orf78, CABLES2, CADPS2, CAPN11, CASQ2,
CCDC68, CCL14, CCNB3, CCNH, CCT7, CD163L1, CD1D, CDK18, CEACAM21, CFHR4, CHI3L2, CHKA, CIP2A, CITED1, CLASRP, CLCNKA, CLEC14A, CLEC2D, CLIP1-AS1, CLN8, CNDP1, CNIH3, CNTN3, CNTNAP3, COL17A1,
COMMD4, COMMD9, COQ8A, CORO7, CPEB1, CRABP1, CREB3L1, CSTA, CT47A7, CTDP1, CTIF, CYB5D2, CYP2A13, CYP7A1, CYREN, CYYR1, DCAF12L1, DDHD1, DDX3Y, DEFA3, DEFB106A, DEFB4A, DERA, DIDO1, DKFZP761C1711,
DMD, DOC2B, DOCK9, DPP3, DYNC1I1, ECM1, ECM2, ECRG4, EFNB3, EGLN3, EIF2AK1, EIF3I, EIF4H, ELP2, EMC2, EMP2, EOLA1-DT, ERI1, ERP29, ESX1, EVA1A, EVI2B, EXO1, F3, FABP7,
FAM230C, FAM24A, FAM95A, FBXL5, FBXL9P, FDFT1, FGB, FGFBP1, FHOD3, FKBP7, FLJ13773, FOXJ3, FOXN3, FRMD6, FTSJ3, GAGE12I, GC, GHSR, GIMAP2, GJA4, GJD3, GKN2, GLDC, GNAT3, GNAZ,
GNL3L, GOLGA6L10, GPC4, GPR174, GYPA, GYS2, H2AC11, H4C1, HAUS3, HAUS5, HERC4, HPDL, HSD3B7, ICAM3, ID3, IGHA2, IL10RA, IL17F, IL6ST, IMPA2, INHBC, INPP4B, INSYN1, ITIH2, ITIH6,
ITPR1-DT, IZUMO2, KCND3, KCNJ8, KCTD1, KDM6A, KHDC1L, KLK5, KRT32, KRTAP1-5, KRTAP3-1, KRTAP3-2, KRTAP4-11, LAMA2, LCMT1, LEP, LINC00668, LINC00685, LINC00851, LINC00865, LINC00917, LINC00922, LINC00926, LINC01101, LOC100128751,
LOC100130232, LOC100131053, LOC100132369, LOC100270804, LOC100286925, LOC100287076, LOC100288810, LOC100289297, LOC100289333, LOC100293553, LOC100505554, LOC100505666, LOC100505862, LOC100506030, LOC100506480, LOC100506661, LOC100506701, LOC100507009, LOC100507073, LOC100507277, LOC100507384, LOC100509621, LOC100509703, LOC100510692, LOC100653233,
LOC101927365, LOC101928043, LOC285628, LOC340357, LOC653513, LOC729083, LONRF1, LPCAT1, LRRC37A4P, LRRC4, LRRC69, LSM6, LY6G6F, LYPD3, LYSMD1, MAGED1, MAP3K15, MAP3K7CL, MAP3K8, MB, MCM3, MED8, MELK, MGAT4C, MGMT,
MGP, MIIP, MIR181A2HG, MIR7-3HG, MMP23B, MN1, MND1, MNDA, MOGAT2, MRPL33, MRPL45P2, MRPL51, MRPS21, MSLN, MSMB, MSTN, MSTO1, MTAP, MTFR2, MTMR14, MTMR4, MUC2, MX2, MYH7, NADK2,
NCF1, NCSTN, NDUFAF8, NDUFV2, NEBL, NEURL1B, NIBAN1, NKAPL, NKRF, NMB, NMBR, NMUR1, NOBOX, NOTCH2NLA, NPLOC4, NSRP1, NUDCD1, NUTF2, OBI1, OLFM2, OOEP, OR2A4, OR2A7, OR51B6, OR51I2,
ORC1, OTUD6B, P2RX4, P3H4, P4HTM, PAGE4, PAX8-AS1, PCDHB18P, PCDHGA9, PDCD4-AS1, PDGFRL, PDSS1, PDZD11, PELI2, PHF2, PIP5KL1, PKIA, PLK3, PLK4, PLPP7, PLPPR5, PNMA3, POLR2E, POU6F2-AS2, PPFIA3,
PPY2P, PRB4, PRDM6, PRM1, PRO2214, PRSS2, PSCA, PSPH, PTGER4, PTPRCAP, PTPRN, PTTG2, QNG1, RAB30-DT, RAB3A, RAB3B, RACGAP1P1, RAD51, RBM19, RELB, RGL2, RIPPLY3, ROPN1, RPLP0P6, RPS17,
RPS5, RRN3P3, RSPH14, SAP30, SASH3, SAT2, SCO1, SCRN1, SDCBP2-AS1, SECTM1, SERPINA3, SERPINB11, SERPINB3, SERPINI1, SFRP1, SGIP1, SH3BGR, SH3BGRL2, SH3D19, SHE, SHISA9, SIL1, SKIC2, SLC16A2, SLC17A3,
SLC25A10, SLC25A19, SLC26A9, SLC46A1, SLC5A6, SLC60A1, SLC6A4, SLIRP, SLIT3, SOX18, SPCS1, SPRN, SPRR1A, SRL, SSNA1, SSTR1, STAG3, TAL2, TAS2R40, TBC1D10B, TCF4, TEX47, TG, TGFA, TIMMDC1,
TLR4, TLX3, TMCC2, TMEM115, TMEM163, TMEM181, TMEM183A, TMEM255B, TMEM31, TMEM67, TNIP2, TP63, TPH2, TPST1, TRAV12-2, TRIM67, TRIM8, TSNAX-DISC1, TSPOAP1, TTC21B, TTI2, TTYH2, TUBG2, TUG1, TXNIP,
TYMP, UBALD1, UBALD2, UBTD1, UMODL1-AS1, UNC5B, USP24, USP54, UVRAG-DT, VIRMA, VSIG4, VSTM2L, VXN, WDR83OS, WTIP, YKT6, ZBTB11-AS1, ZBTB48, ZC3H11D, ZC3H18, ZC3H6, ZFYVE28, ZKSCAN2, ZMYM1, ZNF34,
ZNF541, ZNF558, ZNF596, ZNF649, ZNG1F, ZNRF2, ZYG11A

Gene set: MYC GSE5823 mcf7:127
Study: GSE5823
